Genistein
Homo sapiens, Enrichr library Proteomics Drug Atlas 2023

Set type: proteins whose abundance changes after treatment with a compound
Resource: https://www.nature.com/articles/s41587-022-01539-0

Up-regulated or higher (148):
SLC29A2 CCND3 TP53I3 SVIP ATXN3 CMTM4 SMTN SNRNP35 FAM89A PPP4R4 RRN3 TMEM131L MYBPC1 SH2D5 ALG8 BCL3 ZNF428 WWC3 ZNF503 MARCHF7 SLC43A2 RRM2B ANGPTL4 DNLZ CHST12
AP5Z1 PRKRIP1 MAGEF1 SPICE1 PSEN2 YIPF1 CBARP TRAF3 CCNF SLC20A2 CD151 PLCL2 PTPRB SMARCD3 ADAM22 NDFIP2 TBP DEPDC1 MIB2 MYBL1 BOD1 GALNT5 STX1A DTNA SDHAF3
FAS DERPC ARID5B FBXO33 TIGD1 PFKFB1 BHLHA15 ZNRF2 DSCAM DCBLD1 CRABP2 STARD3NL MRPL52 NECTIN1 DENND4B TTC17 PRDM2 SLC35E1 ZC3H12C ADGRG6 PMFBP1 ZNF449 CLSPN SETD3 TANC2
CAMTA1 TAF3 DHRS2 COQ4 HMCN1 SGK3 WDR89 LSM3 ZBTB6 FAM76A PROSER3 ARHGEF26 GAREM1 RWDD1 ELK4 IKBIP AXIN2 ZCCHC24 B4GALT4 TCP11L1 PLA2G6 ISYNA1 MICB SEMA6B TMEM106C
KDM6A CKS2 PTMA GBA2 FDXR NPRL3 FAT3 TSPOAP1 RAD52 ZNF205 NR1D2 TSPAN31 TPM1 SCLT1 NFATC3 SLC16A6 DDB2 EGR1 SSNA1 CCDC112 KDM4B ABAT SIPA1L2 CREB3L2 BAIAP2
DNAH8 PRDM15 LARP6 B4GAT1 FAM3A MTRF1 CCDC18 NADK ADCY10 FBXO44 AURKAIP1 MED10 E2F7 ALK SAXO6 GALNT14 NEIL3 SARDH GDE1 DCHS1 NEU1 CCNDBP1 ARMC7

Down-regulated or lower (144):
ABLIM3, AGPAT4, ALG14, APOBEC3F, ARHGEF10L, ASNS, B3GALNT1, B4GALT5, BAD, BCDIN3D, BCL9, BHLHE40, BRD3, BTBD3, CABLES2, CALB2, CBX6, CCDC59, CDC42EP2, CDK11A, CEBPB, CELSR3, CHAC1, CHMP4C, CLIC4,
CNTROB, CRYM, CTSC, DAPK2, DDX52, DDX56, DUSP6, EEF1A1, EIF2B4, EIF5, ERBB3, EREG, EXD2, FADS1, FAM117A, FBLIM1, FCF1, FN1, FOXJ2, GALNT12, GINS2, GPT2, GTF3A, GTPBP2, HDAC5,
HMGCR, HOXA9, HS3ST1, IBTK, IGF1R, IGFBP2, ITGA6, ITGB1, ITPR2, KDSR, KLHL5, KMT2B, KRT222, LAMB3, LAMC2, LIN37, LSM1, LTBP3, LTN1, MCFD2, MEGF8, MFSD8, MSMO1, NEDD4, NIBAN1,
NRP1, NSA2, NTAN1, NTSR1, ORMDL1, PABPN1, PCMTD1, PEX12, PLK4, POLR2J, PON3, PPARD, PRNP, PSAT1, PTPN18, RAB19, RAB43, RGL3, RIOX1, RPF1, RPLP1, RPP21, RRP36, SESN2, SHROOM1,
SIGIRR, SIMC1, SLC1A4, SLC25A36, SLC25A44, SLC2A4RG, SLC38A2, SLC49A4, SLC7A1, SLC7A11, SLC7A2, SMAD3, SMURF1, SNTB1, SPATA2L, SQLE, STARD3, STC2, SUCO, SUV39H2, SYNE3, TAPT1, TFPI, THAP1, TMEM200A,
TNFRSF12A, TNFRSF1A, TNK2, TRAM2, TRIM16, TRIM38, UBXN2A, USP19, UTP11, WDR46, ZBED2, ZC4H2, ZMIZ2, ZNF114, ZNF264, ZNF518A, ZNF518B, ZSCAN31, ZXDB
